# B2M KO human GSE42289 sample 1499

Organism: Homo sapiens
Source: Enrichr library Gene Perturbations from GEO
Set type: genes differentially expressed after knockdown, knockout, mutation or overexpression of the named gene
Resource: http://www.ncbi.nlm.nih.gov/geo/

Up-regulated or higher (316):
CCND2, CHD9, STC2, SSR1, SNHG1, YIPF6, SCG5, PMAIP1, OVGP1, TMEM64, NRIP1, NAPB, CNTNAP1, UBE2E2, CHAC1, CNIH4, ZNF532, GSTT1, SNHG8, FOXJ3, CAP2, RAB10, LRATD2, SYT4, GADD45G,
DNASE2, SLCO2A1, RBSN, RPRD1A, ZNF486, LAMC1, ABCA3, NSUN7, EPHX2, EPS15, PTAR1, YPEL1, FAM184A, ZNF10, PALLD, DDIT3, ZNF133, C1orf54, ZSCAN18, NFE2L1, PNCK, DOCK1, MT1X, CA14, NAT9,
FBN2, MUC1, AGK, KLHL42, SNHG32, ASS1, ZIC2, EDEM1, OGA, PTPN11, DLL1, C12orf57, TBL1X, HSPBAP1, FGF2, RNASET2, AASS, IRX2, VGF, EIF1B, GPT2, BST2, MSN, PTMA, ADO,
AKNA, PPP1R15A, VLDLR, KNTC1, BAZ2B, ZNF329, TXNIP, CHD7, MSRB2, AOC4P, CLCNKA, RIMS3, TIGD7, CYP26A1, SOX21, CCM2L, P3H2, ATF5, TRIB3, MRPS25, NKTR, RHOU, HSD17B14, GDF15, PVALB,
THBS1, LRRC37BP1, EEIG2, FILIP1, CLPSL2, ODAD4, RPRD2, MACROD1, MT2A, CHMP4A, ATP6AP2, TM9SF4, ELP3, AEBP2, CHD1, SWAP70, SNAPC1, SLC7A1, KDM6A, ZZZ3, CTDSP2, CCN2, COL4A5, XBP1, CA11,
CPXM1, ATG5, MT1F, PBX2, SLC16A9, ANKRA2, PRSS8, CDKN1B, OBI1, FAM13B, FTH1, PRR3, BCL6, RND3, MMP23B, SPEN, ZNF256, SFRP1, SNX4, LPP, COX19, VEZF1, PRDX4, ENO2, SPRY2,
FST, TUBE1, PGGHG, SNIP1, EFNB2, TMEFF1, MT1G, CYBA, TMEM254, ECHDC2, ID1, KRTDAP, SDE2, ALKBH3, ULBP1, CEBPB, MEX3C, ZNF529, SPACA6, UBP1, TMEM209, SMIM14, ACTN3, LINGO1, ID2,
BNC2, APOA1, RAB3GAP2, EIF1, IGDCC4, LOC286254, PJA2, ZBED5, CHST15, AUNIP, CBR4, TMEM42, ZNF518B, NPAS1, BLTP3A, INHBE, DMTF1, ANAPC16, TIPARP, GOLT1A, TTYH1, MPPE1, SNHG14, EEF1A2, ZSWIM7,
TSC22D3, ZNF177, MMD, CD55, EPB41L4A-AS1, PSPH, PLIN2, RBM25, ZNF770, NIPA1, UBLCP1, TMEM268, OPLAH, CCDC152, CLIC6, ZNF649, TMEM106B, WSCD1, TRAPPC6A, IRF2BPL, ZNF428, ZNF185, GOLGB1, GSTA4, EFHD1,
GRPEL2, GPX8, ADM2, TRIM61, LRRC41, VPS37B, PHLDA1, SPRED1, CACNA1H, CEP44, PAPLN, BTAF1, OGT, ZNF285, CACNB3, MBD6, RBM5, RILPL1, TCEAL2, PDRG1, FMNL2, MCEE, BLVRB, ABCA1, ZNF518A,
RPS23, SAT1, SIRT1, BNIP3, PCK2, CLYBL, FBN3, EGR1, CRABP2, TSPAN31, TM2D1, ZNF311, RUSF1, LEFTY1, MTHFD2, USP24, RHBDF1, PYGL, PHF21A, FBXO11, GARIN5A, MT1E, UNC5A, FRZB, MARCHF7,
ARRDC4, MIAT, ESYT2, ZIC3, MOCOS, PNMA2, MT1H, NFXL1, SRSF7, TSPAN3, RAPGEF2, ASNS, PAN2, ADGRL2, POLR3GL, ZFAS1, IFRD1, VLDLR-AS1, ZNF280D, CEBPG, CUZD1, ACOT13, NPIPB5, SESN2, DCP2,
LRIG2, RCOR3, MIR124-1HG, CASTOR3P, MT1A, ADM, MAPK6, GPC3, DDIT4, RPA2, PLCL2, HSPE1, RARRES2, PHF21B, FERMT2, CLDN12

Down-regulated or lower (284):
AAMP, ACAA1, ACAT2, ACLY, ACTA1, ACTC1, AK2, AMD1, ANAPC5, ANKRD1, ANKRD39, AP2B1, APEX2, APLNR, ARHGDIA, ATL3, AUH, B2M, B3GNT2, BAIAP2L2, BLTP2, BRINP1, BUD23, C1orf174, CA2,
CA4, CAPN5, CBR3, CCDC86, CCL26, CCNA2, CCT2, CDC123, CDCA3, CHCHD2, CLIC1, CLPP, COMTD1, COQ8A, COTL1, CRELD2, CRYGD, CSRP1, CTHRC1, CTSF, CTXN1, CYB5A, DANCR, DCTPP1, DDX24,
DHCR24, DHCR7, DNAJA4, DNAJC7, DNAJC9, DOK4, DOLK, DPPA5, DYNC2I2, EBNA1BP2, EBP, EFTUD2, EIF3CL, EIF4E2, ELAC2, ELOF1, EMG1, EPHX1, ERVMER34-1, EXOSC4, EXOSC5, EXOSC9, FABP5, FABP7, FARS2,
FASN, FASTKD4, FBXL15, FDFT1, FEN1, FKBP4, FOXO4, FTSJ3, GAP43, GDF3, GEMIN4, GEMIN6, GLTP, GMNN, GNG4, GPRIN1, GRWD1, GSTO2, GTF3C1, GUCD1, H1-2, H2AC18, H2AC19, H2AC25, H2AC6,
H2AJ, H2BC11, H2BC12, H2BC5, H4C12, H4C15, H4C8, HACD1, HAND1, HARS1, HENMT1, HERC5, HMGCR, HMGCS1, HPDL, HSPA1B, HSPA2, HSPA5, HSPA8, HSPBP1, IDH3A, IDI1, IFITM3, INSIG1, IQSEC2,
IRAK1, ISG20L2, ISOC2, ITLN2, KARS1, KCTD14, KIAA2013, KLHL34, KRT8, LDLR, LITAF, LPCAT3, LRFN5, LRRC8A, LYPLA2, MAEA, MAPK13, MCM4, MCM5, MED6, MLKL, MOGS, MRM3, MRPL32, MRPL34,
MRPL36, MRPL54, MRPS23, MRPS34, MTFP1, MTHFD1, MVD, MVK, NAGK, NDUFA9, NOCT, NOP16, NPTX2, NSDHL, NTHL1, NUBP1, NUP188, NUP85, OAT, PCSK9, PDZD4, PHB1, PHB2, PHF5A, PIGS,
PIMREG, PINX1, PIPOX, PITPNM1, PLA2G3, PMF1, PMPCA, PNP, PNPO, POLR2F, POLR2L, POP7, PPAN, PPIA, PPIAL4A, PRELID1, PRKAR1B, PRKCQ, PRORP, PRPF31, PRR32, PSMD1, PSMD5, PSME3, PSME4,
PTCH1, QNG1, RAB15, RAB34, RAB5C, RAC3, RASIP1, RBFA, RBM46, RFX1, RINL, RNU1-1, RNVU1-18, RNVU1-7, RPL29, RPRML, RPS7, RPSA2, RPUSD1, RRM2, RRP12, S100A10, SAC3D1, SCAND1, SCARNA13,
SDF2L1, SDHAF2, SF3B5, SFMBT1, SLC25A1, SLC2A6, SLC4A11, SLC61A1, SMIM24, SMPDL3B, SNAR-A1, SNCAIP, SNORA73B, SNRPC, SOCS1, SOX8, SPP1, SPRYD4, SQLE, SRPX, ST8SIA5, STC1, STRA13, STX10, SYNE4,
TAGLN2, TARS2, TEK, THOC6, TIMP4, TM4SF1, TMEM109, TMEM52, TMUB1, TOR2A, TRIR, TSEN54, TTI2, TTLL12, TUBA4A, TUBB2A, TUBB3, TUBB4B, TUBB6, TUSC2, TYW3, U2SURP, UBAP2, UBE2O, UBTD1,
URB2, UROD, VAMP8, WDR46, WDR72, WDR77, YARS2, YDJC, ZDHHC22

Study: GSE42289
